Organism: Homo sapiens
Source: Enrichr library RummaGEO DrugPerturbations 2025
Set type: genes differentially expressed after treatment with a drug or compound
Resource: https://rummageo.com/

Up-regulated or higher (431):
HSPA5 SLC35G2 ZKSCAN2 ADRM1 EFNB1 TP53INP2 ZNF184 RPS15 CDKN2AIP SOWAHC BBC3 CDC37 ZFAND5 TIMM17B HSPA1A TSPYL2 CDKL3 E2F6 RPL17-C18orf32 LRRC8E ZNF274 CCNL1 ARC B3GNT2 UBE2C
RASL11A GSTP1 UBE2S ATF5 RND1 BRD2 GABARAPL1 FRAT2 HSPA1B CEBPB PCF11 KDM6B ARRDC3 RPL18A CDPF1 CHKA ETS2 EPC1 KLF4 TRAFD1 PPIF HSPA8 CSRNP2 COXFA4L3 MRTO4
CBARP OSR2 HAS3 DNAJA4 GTF2B TRIB1 NFIL3 SLC38A1 ISCA1 BTG2 TRA2B SERPINH1 RHOXF2 RBM4 ZFAND2A SQSTM1 SLC2A3 EIF1 BCL6 PDRG1 FAM43A GOLT1A NAT8 SDE2 PDIA3
MTCH1 NOP56 SFTPA2 RABGGTB TNFRSF10D ACSF2 PPP3CA PTCD1 SLC7A11 KPNA2 TUBB4B PEBP1 ZNF134 MATN4 SFRP5 ISG20L2 HMGCS1 RPS26 CSRNP1 BAG1 ZFP36L2 PEX5L PTRH2 NIT2 ATF3
PACC1 NPC1 HES6 SLC25A4 FOSB YOD1 BUD23 ADPRM HMOX1 IFRD1 MAFK RNASEH2A PHGDH MAP1LC3B SLC10A3 SLC6A8 HBEGF COX4I1 AOC2 ZFP36 IER2 TMSB10 ATRAID CBR1 RTL5
RNF103 HLA-E FASTKD5 AKIRIN2 STARD3 FEM1C ZNF222 DUSP12 TUFT1 PMAIP1 DUSP8 TNFAIP2 MEPCE PLEKHO2 ULBP2 FAM180B FERMT3 RGS2 H1-10 NFKBIB CALM1 C20orf204 MAFF ZNF552 ZNF547
ABHD4 MYC SRSF6 PNRC1 GCNA JUND KLF9 VAMP1 MRPS6 ORC6 HLA-DRB3 ENTR1 PABPC4 CFAP20 BCL2L11 DDX5 BSG RETSAT VPS72 PCNA MYLIP COX7A2 PPM1D ATP6V0C MRPL13
UBC SLC29A1 DNAJB4 EIF5AL1 MAFG KRABD4 PLD5 BEST1 JPT1 EGR1 NFKBIE MAT2A DUSP2 AICDA ZNF202 VEGFA YJU2B CHMP4C TNFRSF10B C11orf98 EIF4A3 P3H1 ACTC1 ANKRD37 MED26
SLC25A25 NR4A3 SLC3A2 RHOB CDC25A CACNA1C GRPEL1 ZNF394 JUN TUBB3 EMC6 RPS9 CTHRC1 DNAJC25 WDR47 BAG3 TRPM3 TAPBPL BTG1 RPS28 MYO1G CEBPA ZC3H12A ARL4A GADD45B
MT1X AOC3 HEBP2 ZNF703 RPL28 RGS16 H3-3B RSRP1 MRM3 VDAC2 APRT IP6K2 TPRN RAB32 FTL CDK5R1 KIAA1191 DDIT3 LONP1 CEMIP2 MYLK2 RAB30 HLA-A ETV3 IDH3B
BBLN KLHL15 KLF6 EIF5 AFMID FKBP10 PELO IRS2 SNAI1 PPIB DNAJB1 ARF1 PMF1-BGLAP COLEC11 AK6 CHRNB4 SDC4 UFD1 TXNL4B PCDHB10 MKNK2 ATP1A4 ARFGAP1 MFSD2A CDCA5
RASSF1 ZFP36L1 CHID1 PHB2 BIN1 S100A10 ING1 DNAJB2 OR6B1 IER5 SH3D19 CLDN4 TOB2 CTXND1 MAP3K8 NDRG1 DUSP14 C1QTNF5 TIPARP TIMM8B ADM EGR2 SERTAD1 FAM53C OSGIN1
PPY ZNF92 PHLDA2 OSER1 JOSD1 YY1AP1 KCNJ14 DYNLL2 CEP85 MOAP1 HERPUD1 IL10RA TENT5C SPTY2D1 CHAC1 NKAPL ANKRA2 TSPAN31 TPI1 RBBP6 MCL1 TRAF4 INSIG1 RSRC2 PQBP1
EFNB2 MRPL18 JMJD6 SLC25A3 GGNBP2 SESN2 SACK1D TNFSF9 CBX4 ARPC5L LMAN2L BYSL TXNRD1 SBSN RASD1 HHEX RPL22L1 PES1 ID2 BUD31 SRXN1 PITHD1 CALR NXF1 CWC25
NATD1 ARMCX6 SEPTIN12 ATF4 LRIF1 ARL4D STAB1 ASPDH TOB1 RAX2 ZCCHC8 TP53AIP1 SLC25A21 MRPL11 SOCS3 NHERF1 PIM3 SPINDOC DEDD2 PARD6G NKPD1 DNAJB9 EEF1D ZNF296 PIM2
CENPN LOC102724428 PER1 KLHL21 SLC2A1 ECM2 RNASE7 FBXO30 IMPDH2 MXD1 RNF19B IDI1 EGR3 WEE1 ZNF10 ZBTB5 NACAD BHLHE40 DEPP1 CHCHD7 APOE MAFB CHMP1B NOLC1 XBP1
FOS GRPEL2 GLI4 TAF7 EGR4 TAGLN2 DUSP5 PPP1R15A LSMEM1 RELT BCL2L14 KCTD5 AVPI1 DCST2 GMNN PSMB6 GZF1 CDKN1C SLC30A1 FOXC1 TULP1 SRSF2 GADD45A NFKBIZ NR4A1
RNF166 SRSF5 CLU CCNT1 CXCR4 CYP27A1

Down-regulated or lower (375):
LRRFIP1, FBXO11, ZNF429, RBM24, IFIT5, DICER1, EPB41L1, ZDHHC21, ZBTB7B, LYST, UGGT1, USP54, ASPG, CLASP2, ID1, KNL1, RRP1B, WAPL, CD274, XRN1, NUP98, CEP192, C8orf58, PTK2, NCAPG2,
CHST15, UTP20, PUM2, MKLN1, RNF145, GRAMD1B, ID3, PUM1, CCND1, HYCC2, ANAPC1, EEA1, NIPBL, NRIP1, CTDSP1, TASOR2, LGR6, CLIP1, AMER1, ALMS1, IWS1, ICE1, BCL2L1, NPIPB9, DES,
SEPTIN11, TIAM1, COPA, PRG2, CHD1, SOCS6, ARFGEF1, EFHD1, LONP2, GNA12, RAB3GAP2, LPGAT1, MKI67, ABTB3, RAB11FIP2, CAPRIN2, DYNC2H1, SACS, SETDB1, SASS6, GEMIN5, BUB1B, JRK, RBM33, INVS,
SMG7, ZNF197, ATM, ANKRD28, TRIB2, SH3TC2, GAS1, WDR11, CFAP46, SIN3A, BBS12, TBL1X, TMEM245, PHKA1, CD109, IFT70A, BIRC3, CHD9, TEAD1, PCM1, CNOT6L, MAST2, USP24, TBC1D5, USP37,
BRCA2, PHF23, ZNF484, CEP350, ATP2B4, CARD11, RANBP2, ANO6, UBTF, DCAF7, PSD3, NAB2, ZNF35, RNF157, UBE3B, KIDINS220, EPB41L5, WDR5B, NCOR1, CYREN, MGA, F2R, RIMKLB, GPR22, NR2F2,
TFAP2A, HEATR1, DSPP, EPN3, UBR2, OTUD4, PIK3R1, PTPN1, PDE10A, FGFBP3, KIAA0753, TNFRSF1A, METTL16, KLRC4-KLRK1, ABL2, ZFP91, STRN, CXCL1, BAZ1B, SEC14L1, LRFN4, PGAP1, FMNL2, NUP205, CLTC,
MCM3, BLTP2, RAPGEF1, ZDBF2, CACNG8, HIPK3, URB2, PSME4, MAPK1, MTMR12, SSBP3, DOCK11, HIP1, C10orf95, PKP4, CCDC188, OPA3, TTF2, DMXL2, KIF1B, IRS1, SLC16A6, DYNC2I1, FRYL, FOXO1,
AGGF1, TOP2A, CREBZF, NUDT3, EFHB, NR3C1, KLF13, IRF2BP2, ERBIN, ELF2, DENND4C, NCOA2, SYNGAP1, ECE1, GBX1, CHD4, RAPGEF2, ECPAS, ATRX, NDUFS1, RIC1, CDC42EP3, PDS5A, CSF3, HPS4,
NR2F1, UHRF2, NFATC2IP, ZMYND8, REELD1, ZNF33B, CKAP5, BRCA1, SLC20A1, ZNF528, HECTD1, PPP4R1, WT1, VEZF1, DENND5A, GIGYF2, PRTG, SMURF1, PTX3, OLFML1, HMGXB4, DIP2B, TIMELESS, WWC2, RCOR1,
LMBR1, AMBRA1, RNF169, PCDH15, NFE2L3, CYP4F11, ZBTB14, HOXB6, KNTC1, CHD6, CAPN7, DVL1, GRAMD2B, IREB2, BCL9L, LRBA, USP34, MAP3K20, ZNF780B, PCDH1, USP9X, DNAJC13, ZNF91, SKIC3, AGFG1,
TTC14, TATDN2, GOLGA4, PHF3, NPEPPS, ZNF608, UNC13B, AMOTL2, FANCI, USP6NL, NLN, SETX, BCOR, DMXL1, ATP1B1, ASCC3, OBSL1, TRAF3, TUBGCP3, ZNF217, ASPM, TMEM184C, PAXIP1, PURA, GNPTAB,
JADE2, DOP1A, MAN1A1, TPR, ZNF772, ZFPM2, ZNF544, MYADM, PRKDC, TGFB2, MYO9A, UBE3C, RTTN, AHCTF1, SPAG9, ENC1, HOXB8, VWA8, FADD, SPG11, NUP153, TASOR, HIVEP1, XPR1, RAPGEF6,
GOLGB1, CEACAM8, BMPR1A, TOPBP1, DENND5B, TLK1, OSR1, ANKRD50, ZNF488, TRIP12, HASPIN, DENND11, FASLG, PRICKLE1, SPRY1, USP7, NOG, TET2, CNOT1, ITSN2, BAZ2B, XPO4, SPNS1, SOX9, THOC2,
SWAP70, BCAR3, EHF, BDP1, WWTR1, SMURF2, IQCJ-SCHIP1, AKAP9, ZNF292, SSH2, BTAF1, CFLAR, SPRY4, KCTD3, BLTP3B, SON, RASAL2, UBR3, AP2B1, KMT2E, PIP4K2B, PHF13, ARHGEF12, LRIF1, GTF2E1,
HOXB2, DNMBP, KCTD20, SLC38A1, ZPBP2, DPP8, DLG5, ASXL2, PPP1R26, BBX, ZNF708, MED23, NSD3, KIF1C, PRKAR2A, ELAPOR2, DOCK7, CAMKK2, SNX9, RPUSD1, ADAM23, IFT54, CENPF, TRIM8, MYO5A

Gene list: GSE135352 0 V 3 NAPABUCASIN HUMAN
Study: GSE135352
